Gene set: CPC006 SW620 6H-calpeptin-10.0
Species: Homo sapiens
Database: Enrichr library LINCS L1000 Chem Pert
Set type: genes differentially expressed after treatment with a drug or compound
Resource: https://clue.io/

Up-regulated or higher (67):
LPAL2, ANXA2P2, EHD2, PPP1R14B, ITCH, AOX1, CA4, ARID4B, AHCYL2, NTRK2, PIN1, CCL5, KLF9, KBTBD2, CALY, INPP4A, MRPS16, ANKRD12, PTPN21, ANKRD27, KBTBD11, ABI2, EDEM1, RAD50, JPT2,
H2BC8, CACNB2, BCKDHB, NR0B1, CYBB, ABR, DENR, BIRC2, C6orf62, NR0B2, IGF1R, ATP6V0A1, PPP2R5D, GJD2, CDO1, CCNB1, ATP6V1C1, BAG3, ADGRG1, CCNA2, HK1, ASPN, PKP3, SPACA9, PLA2G2E,
SOX11, EHMT1, HTR5A, AGER, NPHP4, KRIT1, CCND2, TANC2, PTMA, TSKU, HNRNPH2, AGK, FUBP1, CAPN9, STK38, RECK, ATP2C1

Down-regulated or lower (23):
ACTN4, ANKRD12, ATP6V0A2, BAHCC1, BBS4, BNC2, C1orf56, CASKIN2, CCPG1, CD81, CHKA, CIB2, CLDN7, CLN3, CNTNAP1, DSP, EP300, ETHE1, GINS1, MELK, NCK2, NOP14-AS1, TNIP1
